Organism: Homo sapiens
Source: Harmonizome dataset CMAP Signatures of Differentially Expressed Genes for Small Molecules
Set type: small molecule perturbation
Association: gene-small molecule associations by differential expression of gene following small molecule perturbation
Measurement: gene expression by microarray

Increased expression (99):
- ABCC1 (ATP binding cassette subfamily C member 1 (ABCC1 blood group))
- ABHD4 (abhydrolase domain containing 4, N-acyl phospholipase B)
- ADGRA2 (adhesion G protein-coupled receptor A2)
- AKR1C1 (aldo-keto reductase family 1 member C1)
- AKR1C2 (aldo-keto reductase family 1 member C2)
- AKR1C3 (aldo-keto reductase family 1 member C3)
- APOE (apolipoprotein E)
- ARHGAP45 (Rho GTPase activating protein 45)
- ASNS (asparagine synthetase (glutamine-hydrolyzing))
- ATF3 (activating transcription factor 3)
- ATP2B4 (ATPase plasma membrane Ca2+ transporting 4)
- BTN3A1 (butyrophilin subfamily 3 member A1)
- CCDC134 (coiled-coil domain containing 134)
- CHST1 (carbohydrate sulfotransferase 1)
- CLGN (calmegin)
- CSRP2 (cysteine and glycine rich protein 2)
- CYP4F11 (cytochrome P450 family 4 subfamily F member 11)
- DIP2C (DIP2 acetate--CoA ligase C (putative))
- DNAJB2 (DnaJ heat shock protein family (Hsp40) member B2)
- DOCK6 (dedicator of cytokinesis 6)
- DRD1 (dopamine receptor D1)
- DTNA (dystrobrevin alpha)
- EGFR (epidermal growth factor receptor)
- EHBP1L1 (EH domain binding protein 1 like 1)
- EPHX2 (epoxide hydrolase 2)
- FLT3LG (fms related receptor tyrosine kinase 3 ligand)
- FN1 (fibronectin 1)
- FOSL1 (FOS like 1, AP-1 transcription factor subunit)
- FRMD1 (FERM domain containing 1)
- GABARAPL1 (GABA type A receptor associated protein like 1)
- GCLM (glutamate-cysteine ligase modifier subunit)
- GPR176 (G protein-coupled receptor 176)
- GPX3 (glutathione peroxidase 3)
- GRM1 (glutamate metabotropic receptor 1)
- GRM2 (glutamate metabotropic receptor 2)
- GZMK (granzyme K)
- HMOX1 (heme oxygenase 1)
- HSPA1A (heat shock protein family A (Hsp70) member 1A)
- HSPA6 (heat shock protein family A (Hsp70) member 6)
- IL1B (interleukin 1 beta)
- IL6R (interleukin 6 receptor)
- KAT6A (lysine acetyltransferase 6A)
- KCNA5 (potassium voltage-gated channel subfamily A member 5)
- KRT16 (keratin 16)
- KRT6B (keratin 6B)
- LILRB3 (leukocyte immunoglobulin like receptor B3)
- MAFF (MAF bZIP transcription factor F)
- MAP1B (microtubule associated protein 1B)
- MAPK14 (mitogen-activated protein kinase 14)
- MLLT11 (MLLT11 transcription factor 7 cofactor)
- MLXIPL (MLX interacting protein like)
- MVB12B (multivesicular body subunit 12B)
- MX1 (MX dynamin like GTPase 1)
- NAAA (N-acylethanolamine acid amidase)
- NDRG1 (N-myc downstream regulated 1)
- NECTIN3 (nectin cell adhesion molecule 3)
- NUPR1 (nuclear protein 1, transcriptional regulator)
- OSGIN1 (oxidative stress induced growth inhibitor 1)
- P4HA2 (prolyl 4-hydroxylase subunit alpha 2)
- PDAP1 (PDGFA associated protein 1)
- PDE4DIP (phosphodiesterase 4D interacting protein)
- PEX16 (peroxisomal biogenesis factor 16)
- PLEKHA6 (pleckstrin homology domain containing A6)
- POFUT1 (protein O-fucosyltransferase 1)
- PRPH2 (peripherin 2)
- RBFA (ribosome binding factor A)
- RFPL3 (ret finger protein like 3)
- RIF1 (replication timing regulatory factor 1)
- RND1 (Rho family GTPase 1)
- RUNX1 (RUNX family transcription factor 1)
- SERPINB5 (serpin family B member 5)
- SH3BGR (SH3 domain binding glutamate rich protein)
- SH3TC1 (SH3 domain and tetratricopeptide repeats 1)
- SIK3 (SIK family kinase 3)
- SLC1A4 (solute carrier family 1 member 4)
- SLC48A1 (solute carrier family 48 member 1)
- SLC7A11 (solute carrier family 7 member 11)
- SOX9 (SRY-box transcription factor 9)
- SQSTM1 (sequestosome 1)
- TCP11L1 (t-complex 11 like 1)
- TIMM8A (translocase of inner mitochondrial membrane 8A)
- TM4SF5 (transmembrane 4 L six family member 5)
- TNFAIP1 (TNF alpha induced protein 1)
- TPPP (tubulin polymerization promoting protein)
- TRD (T cell receptor delta locus)
- TRIM36 (tripartite motif containing 36)
- TTLL7 (tubulin tyrosine ligase like 7)
- TXNRD1 (thioredoxin reductase 1)
- UCHL1 (ubiquitin C-terminal hydrolase L1)
- UNKL (unk like zinc finger)
- USP27X (ubiquitin specific peptidase 27 X-linked)
- WHRN (whirlin)
- XDH (xanthine dehydrogenase)
- XRCC4 (X-ray repair cross complementing 4)
- ZCCHC24 (zinc finger CCHC-type containing 24)
- ZNF532 (zinc finger protein 532)
- ZNF862 (zinc finger protein 862)
- ZSCAN18 (zinc finger and SCAN domain containing 18)
- ZSCAN2 (zinc finger and SCAN domain containing 2)

Decreased expression (99):
A1CF, ABHD18, AKAP12, ALDH1A3, ALS2CL, ANKRD28, ANP32A-IT1, APBB3, B3GNT3, BCL11B, BMP5, BTF3P11, C19orf73, CA5BP1, CCNE2, CENPT, CLCN6, CNNM1, CYP26A1, DEAF1, DHRS11, DMTN, DOK1, DZANK1, EEF2KMT,
EPB41L5, ERN2, FAM169A, FAM204A, FAM30A, GHR, GNB1L, GNG4, GNG7, GPR19, GSTT4, GTF3C5, H2AC14, H4C6, HDAC7, HK2, HLA-DRB1, HOXC8, IFI27, IFI6, IFIT1, IGSF1, INO80D, ITPKB, LINC00115,
LOC729164, LY6D, MEIS2, MINDY1, MYL5, NABP2, NFS1, NRSN2, OSGEPL1, PAQR6, PCYT2, PDK1, PELI1, PEX26, PIGZ, POLR1F, POM121, PP14571, PRICKLE3, PSG4, RAB3A, RALGPS2, SAMHD1, SAYSD1, SCGB2A2,
SCRN3, SEC14L2, SLC44A1, SLC6A14, SOBP, SSBP3, STAG3L4, THBS3, TLR5, TM6SF1, TMEM120B, TMEM121, TMEM254, TRIM21, TTBK2, TUT1, USB1, USP18, WDR76, WLS, XRCC3, ZNF696, ZNF701, ZW10

Set: oxyphenbutazone-6844
